# CPC017 MCF7 6H-naproxen-10.0

Organism: Homo sapiens
Source: Enrichr library LINCS L1000 Chem Pert
Set type: genes differentially expressed after treatment with a drug or compound
Resource: https://clue.io/

Up-regulated or higher (54):
- AASS (aminoadipate-semialdehyde synthase)
- ABHD2 (abhydrolase domain containing 2, acylglycerol lipase)
- ADRA1A (adrenoceptor alpha 1A)
- AMIGO2 (adhesion molecule with Ig like domain 2)
- AMZ2 (archaelysin family metallopeptidase 2)
- ANGEL2 (angel homolog 2)
- ANO3 (anoctamin 3)
- AP1M2 (adaptor related protein complex 1 subunit mu 2)
- AP3D1 (adaptor related protein complex 3 subunit delta 1)
- ASB4 (ankyrin repeat and SOCS box containing 4)
- ASPN (asporin)
- ASXL2 (ASXL transcriptional regulator 2)
- ATRX (ATRX chromatin remodeler)
- AURKA (aurora kinase A)
- BLNK (B cell linker)
- BLOC1S1 (biogenesis of lysosomal organelles complex 1 subunit 1)
- BMP2K (BMP2 inducible kinase)
- BRD3OS (BRD3 opposite strand)
- C14orf93 (chromosome 14 open reading frame 93)
- CAPZA2 (capping actin protein of muscle Z-line subunit alpha 2)
- CCL18 (C-C motif chemokine ligand 18)
- CCL5 (C-C motif chemokine ligand 5)
- CCND2 (cyclin D2)
- CCZ1 (CCZ1 vacuolar protein trafficking and biogenesis associated)
- COL4A3 (collagen type IV alpha 3 chain)
- CPNE3 (copine 3)
- CUL9 (cullin 9)
- DNAI2 (dynein axonemal intermediate chain 2)
- DNASE1L1 (deoxyribonuclease 1 like 1)
- DPT (dermatopontin)
- DUSP7 (dual specificity phosphatase 7)
- EID1 (EP300 interacting inhibitor of differentiation 1)
- ESR1 (estrogen receptor 1)
- FLJ42627 (uncharacterized LOC645644)
- GIT2 (GIT ArfGAP 2)
- GMFB (glia maturation factor beta)
- HESX1 (HESX homeobox 1)
- LOC440434
- LSM14A (LSM14A mRNA processing body assembly factor)
- MAPRE3 (microtubule associated protein RP/EB family member 3)
- MARS1 (methionyl-tRNA synthetase 1)
- NR0B1 (nuclear receptor subfamily 0 group B member 1)
- NR0B2 (nuclear receptor subfamily 0 group B member 2)
- PDE6G (phosphodiesterase 6G)
- PLEKHH3 (pleckstrin homology, MyTH4 and FERM domain containing H3)
- PVR (PVR cell adhesion molecule)
- RANBP3 (RAN binding protein 3)
- RBMX (RNA binding motif protein X-linked)
- RRN3 (RNA polymerase I transcription factor RRN3)
- SASH3 (SAM and SH3 domain containing 3)
- SIGLEC8 (sialic acid binding Ig like lectin 8)
- SPDL1 (spindle apparatus coiled-coil protein 1)
- SPICE1 (spindle and centriole associated protein 1)
- TM4SF1 (transmembrane 4 L six family member 1)

Down-regulated or lower (31):
- ACKR4 (atypical chemokine receptor 4)
- ADSL (adenylosuccinate lyase)
- AGK (acylglycerol kinase)
- AP1S1 (adaptor related protein complex 1 subunit sigma 1)
- ASAP3 (ArfGAP with SH3 domain, ankyrin repeat and PH domain 3)
- ASMT (acetylserotonin O-methyltransferase)
- ATP6V0E1 (ATPase H+ transporting V0 subunit e1)
- ATXN10 (ataxin 10)
- BEX4 (brain expressed X-linked 4)
- BNIP3 (BCL2 interacting protein 3)
- CASP1 (caspase 1)
- CCKAR (cholecystokinin A receptor)
- CDK16 (cyclin dependent kinase 16)
- CORO1A (coronin 1A)
- CPS1 (carbamoyl-phosphate synthase 1)
- CRBN (cereblon)
- CREB1 (cAMP responsive element binding protein 1)
- CSNK2A1 (casein kinase 2 alpha 1)
- CXCL13 (C-X-C motif chemokine ligand 13)
- DDR2 (discoidin domain receptor tyrosine kinase 2)
- DMP1 (dentin matrix acidic phosphoprotein 1)
- EXOC6B (exocyst complex component 6B)
- GNA15 (G protein subunit alpha 15)
- GULP1 (GULP PTB domain containing engulfment adaptor 1)
- MAMLD1 (mastermind like domain containing 1)
- MOG (myelin oligodendrocyte glycoprotein)
- NPAS2 (neuronal PAS domain protein 2)
- OGDH (oxoglutarate dehydrogenase)
- P2RY13 (purinergic receptor P2Y13)
- PPAT (phosphoribosyl pyrophosphate amidotransferase)
- PPP2R5D (protein phosphatase 2 regulatory subunit B'delta)
